# CPC014 A549 24H-BRD-A75931230-10.0

Organism: Homo sapiens
Source: Enrichr library LINCS L1000 Chem Pert
Set type: genes differentially expressed after treatment with a drug or compound
Resource: https://clue.io/

Up-regulated or higher (50):
- ATF5 (activating transcription factor 5)
- CGA (glycoprotein hormones, alpha polypeptide)
- CLDN18 (claudin 18)
- OLFML2B (olfactomedin like 2B)
- PAGR1 (PAXIP1 associated glutamate rich protein 1)
- TIPARP (TCDD inducible poly(ADP-ribose) polymerase)
- ASCL1 (achaete-scute family bHLH transcription factor 1)
- CARMIL1 (capping protein regulator and myosin 1 linker 1)
- APOE (apolipoprotein E)
- APAF1 (apoptotic peptidase activating factor 1)
- DUSP5 (dual specificity phosphatase 5)
- SHTN1 (shootin 1)
- EI24 (EI24 autophagy associated transmembrane protein)
- EHD2 (EH domain containing 2)
- KRAS (KRas proto-oncogene, GTPase)
- FDFT1 (farnesyl-diphosphate farnesyltransferase 1)
- DNM1L (dynamin 1L)
- IFT122 (intraflagellar transport 122)
- SLC5A6 (solute carrier family 5 member 6)
- MYO10 (myosin X)
- AK2 (adenylate kinase 2)
- BABAM2 (BRISC and BRCA1 A complex member 2)
- ITSN1 (intersectin 1)
- PPFIBP2 (PPFIB scaffold protein 2)
- DGCR6L (DiGeorge syndrome critical region gene 6 like)
- OGFRL1 (opioid growth factor receptor like 1)
- ARHGAP35 (Rho GTPase activating protein 35)
- ATP2B1 (ATPase plasma membrane Ca2+ transporting 1)
- TRIM2 (tripartite motif containing 2)
- ATXN10 (ataxin 10)
- FUBP1 (far upstream element binding protein 1)
- GOLGA1 (golgin A1)
- MTMR1 (myotubularin related protein 1)
- MPC2 (mitochondrial pyruvate carrier 2)
- PTK2B (protein tyrosine kinase 2 beta)
- AAK1 (AP2 associated kinase 1)
- LEPR (leptin receptor)
- ATXN2L (ataxin 2 like)
- HUNK (hormonally up-regulated Neu-associated kinase)
- HMGXB4 (HMG-box containing 4)
- ACOX1 (acyl-CoA oxidase 1)
- TGFBR2 (transforming growth factor beta receptor 2)
- CCKBR (cholecystokinin B receptor)
- PRR14 (proline rich 14)
- P4HA2 (prolyl 4-hydroxylase subunit alpha 2)
- ALDH1L1 (aldehyde dehydrogenase 1 family member L1)
- ITPR1 (inositol 1,4,5-trisphosphate receptor type 1)
- BHMT2 (betaine--homocysteine S-methyltransferase 2)
- ETV2 (ETS variant transcription factor 2)
- HEMK1 (HemK methyltransferase 1, mitochondrial release factors N(5)-glutamine)

Down-regulated or lower (100):
- AASDHPPT (aminoadipate-semialdehyde dehydrogenase-phosphopantetheinyl transferase)
- ACTB (actin beta)
- ADAM3A (ADAM metallopeptidase domain 3A (pseudogene))
- ADAM5 (ADAM metallopeptidase domain 5 (pseudogene))
- ADCY1 (adenylate cyclase 1)
- ADH5 (alcohol dehydrogenase 5 (class III), chi polypeptide)
- ALAD (aminolevulinate dehydratase)
- ALOX12 (arachidonate 12-lipoxygenase, 12S type)
- ALOX12B (arachidonate 12-lipoxygenase, 12R type)
- ALX3 (ALX homeobox 3)
- AMH (anti-Mullerian hormone)
- ANKRD2 (ankyrin repeat domain 2)
- ARHGAP15 (Rho GTPase activating protein 15)
- ARHGAP25 (Rho GTPase activating protein 25)
- ASB1 (ankyrin repeat and SOCS box containing 1)
- ATF4 (activating transcription factor 4)
- ATP2B2 (ATPase plasma membrane Ca2+ transporting 2)
- ATP2C1 (ATPase secretory pathway Ca2+ transporting 1)
- ATP9A (ATPase phospholipid transporting 9A)
- AURKA (aurora kinase A)
- BDH1 (3-hydroxybutyrate dehydrogenase 1)
- BMP1 (bone morphogenetic protein 1)
- BTBD3 (BTB domain containing 3)
- BTN3A1 (butyrophilin subfamily 3 member A1)
- C2CD2 (C2 calcium dependent domain containing 2)
- CASP2 (caspase 2)
- CCDC81 (coiled-coil domain containing 81)
- CCNC (cyclin C)
- CD320 (CD320 molecule)
- CD47 (CD47 molecule)
- CD7 (CD7 molecule)
- CD84 (CD84 molecule)
- CD86 (CD86 molecule)
- CDC14A (cell division cycle 14A)
- CDH18 (cadherin 18)
- CDKL5 (cyclin dependent kinase like 5)
- CEP135 (centrosomal protein 135)
- CES3 (carboxylesterase 3)
- CIAO3 (cytosolic iron-sulfur assembly component 3)
- CNTLN (centlein)
- CPNE3 (copine 3)
- CSTF1 (cleavage stimulation factor subunit 1)
- CUL9 (cullin 9)
- DAXX (death domain associated protein)
- DCAKD (dephospho-CoA kinase domain containing)
- DEGS1 (delta 4-desaturase, sphingolipid 1)
- DERA (deoxyribose-phosphate aldolase)
- DUSP3 (dual specificity phosphatase 3)
- DYNLL1 (dynein light chain LC8-type 1)
- EED (embryonic ectoderm development)
- EIF1 (eukaryotic translation initiation factor 1)
- EIF4EBP1 (eukaryotic translation initiation factor 4E binding protein 1)
- ESS2 (ess-2 spliceosome associated protein)
- FERMT2 (FERM domain containing kindlin 2)
- FGF18 (fibroblast growth factor 18)
- FKBP4 (FKBP prolyl isomerase 4)
- FOXG1 (forkhead box G1)
- GDF2 (growth differentiation factor 2)
- GFI1B (growth factor independent 1B transcriptional repressor)
- GMIP (GEM interacting protein)
- GNAS (GNAS complex locus)
- GNB3 (G protein subunit beta 3)
- GNPDA1 (glucosamine-6-phosphate deaminase 1)
- GOLGA2 (golgin A2)
- GUCA2B (guanylate cyclase activator 2B)
- GUCY1A2 (guanylate cyclase 1 soluble subunit alpha 2)
- H2AC8 (H2A clustered histone 8)
- H2AZ2 (H2A.Z variant histone 2)
- H2BC5 (H2B clustered histone 5)
- HOXA5 (homeobox A5)
- HROB (homologous recombination factor with OB-fold)
- IARS2 (isoleucyl-tRNA synthetase 2, mitochondrial)
- JMJD6 (jumonji domain containing 6, arginine demethylase and lysine hydroxylase)
- KIFBP (kinesin family binding protein)
- KXD1 (KxDL motif containing 1)
- LAGE3 (L antigen family member 3)
- MYL9 (myosin light chain 9)
- NALF2 (NALCN channel auxiliary factor 2)
- NGRN (neugrin, neurite outgrowth associated)
- NPC1 (NPC intracellular cholesterol transporter 1)
- OPLAH (5-oxoprolinase, ATP-hydrolysing)
- OXCT1 (3-oxoacid CoA-transferase 1)
- PAFAH1B3 (platelet activating factor acetylhydrolase 1b catalytic subunit 3)
- PARP2 (poly(ADP-ribose) polymerase 2)
- PPID (peptidylprolyl isomerase D)
- PRR15L (proline rich 15 like)
- PSME2 (proteasome activator subunit 2)
- PTMA (prothymosin alpha)
- PTPN13 (protein tyrosine phosphatase non-receptor type 13)
- RFC2 (replication factor C subunit 2)
- RPN1 (ribophorin I)
- RPS5 (ribosomal protein S5)
- SACK1E (scaffolding CK1 anchoring protein E)
- SATB1 (SATB homeobox 1)
- SH3BP5 (SH3 domain binding protein 5)
- STAT5B (signal transducer and activator of transcription 5B)
- TIMELESS (timeless circadian regulator)
- WDR83OS (WD repeat domain 83 opposite strand)
- YJU2 (YJU2 splicing factor homolog)
- ZC2HC1C (zinc finger C2HC-type containing 1C)
